Organism: Homo sapiens
Source: Harmonizome dataset LINCS L1000 CMAP Chemical Perturbation Consensus Signatures
Set type: small molecule perturbation
Association: gene-small molecule associations by differential expression of gene following small molecule perturbation
Measurement: gene expression by L1000 assay

Increased expression (6):
- PSMD4 (proteasome 26S subunit ubiquitin receptor, non-ATPase 4)
- ZNF133 (zinc finger protein 133)
- APOL2 (apolipoprotein L2)
- VILL (villin like)
- DFFB (DNA fragmentation factor subunit beta)
- STX18 (syntaxin 18)

Decreased expression (12):
- RPS6 (ribosomal protein S6)
- NFKB2 (nuclear factor kappa B subunit 2)
- CIT (citron rho-interacting serine/threonine kinase)
- USP13 (ubiquitin specific peptidase 13)
- GBF1 (golgi brefeldin A resistant guanine nucleotide exchange factor 1)
- CHERP (calcium homeostasis endoplasmic reticulum protein)
- MVB12B (multivesicular body subunit 12B)
- ZMYM2 (zinc finger MYM-type containing 2)
- HOXC11 (homeobox C11)
- PDE4C (phosphodiesterase 4C)
- DSE (dermatan sulfate epimerase)
- DRAP1 (DR1 associated protein 1)

Gene set: BRD-K40985138
